Organism: Homo sapiens
Source: Enrichr library LINCS L1000 Chem Pert
Set type: genes differentially expressed after treatment with a drug or compound
Resource: https://clue.io/

Up-regulated or higher (107):
AASS ABI2 ADCY2 ADH5 ADRA1A AGO2 AKR1C2 AKR1C3 ALDH18A1 ALG12 ANXA11 ANXA2P2 AP2S1 APC2 ASRGL1 ATN1 ATP11B ATP2A3 ATXN10 BCKDK BCL10 BCR BIRC2 BUB1 C2CD5
C5 CACNA1G CAPRIN1 CCDC144A CCKAR CCL25 CD300A CD33 CD3E CD40 CDC20 CDC42EP1 CELF2 CEP76 CHD1L CHST5 CMKLR1 COLGALT2 COQ8A CPD CPNE6 CRBN CREB1 CRELD2 CRTC3
CRY2 CTNS CYP2E1 DCK DKFZP434A062 DNMT3L DNTTIP2 DOCK9 DYNC2LI1 EPOR ESR1 FAM234B FBXL12 FERMT2 FLJ42627 FOXRED2 GABBR2 GADD45B GAPDH GBE1 GRN GTF2H3 GUF1 H2BC21 HDAC1
IL16 KAT7 KHDRBS3 KXD1 LAMC3 LOXL1 MAIP1 MBNL1 MBNL2 MTMR7 MVB12B NCR3 NKAPD1 OGFRL1 PKP3 PLS1 PRY PSMF1 PTK2B RPA2 SLC25A13 SLC27A3 SMNDC1 SPACA9 TANK
TLCD3A TMEM165 TRIM13 TSPAN3 USP1 XK ZWINT

Down-regulated or lower (28):
HUS1, ADGRA2, ASAH1, ALDOA, IL12A, ADRB3, OR10J1, CLEC1B, CDK10, ESRRA, ZNF451, CALCRL, DHRS2, EID1, RPAIN, PRL, LINC01565, ZNF232, HLF, ACTN2, HSD17B12, HLTF, ATXN2L, FAM120A, TSPAN6,
ACOX1, EYA2, GOLGA1

Gene list: CPC018 MCF7 6H-palda-10.0
